Silenced gene: GPN2
Species: Homo sapiens
Database: CM4AI KOLF21J CRISPRi Gene Perturbation Atlas, Harmonizome

Up-regulated genes (75):
UCMA MCTS1 H4C16 EPG5 SLC10A7 PTMA CEP15 USF3 MBNL3 FAM89B CYP2U1 RTN4R SNX19 ANKRD37 MBD4 ANKRD16 FAH CNKSR1 ATP5ME TMOD3 SNRPD3 ELOC KBTBD6 RPS3A CC2D1B
MANSC1 PLCB2 B4GAT1 NUDT2 BLOC1S6 TSEN34 ADAM15 LRWD1 SPATC1L RBP1 TSPAN2 PIERCE2 SHF HMGA1 SMYD2 MT1X PRR5 ITPRIPL2 CCDC71L TUBB2B CIRSR AMN1 ARFRP1 RTL6 RPL22L1
ETS1 COX18 MUC4 GNAZ ARPC5 CPN1 NRSN2 RPS6 CDA KCNH2 UBE2D2 PLK2 MAGOHB CTBS SDR39U1 ARHGEF35 ACTB SETMAR CUL9 OTUD6B CD55 GEMIN6 GLUL ABAT TOP2A
